Organism: Homo sapiens
Source: Enrichr library L1000 Kinase and GPCR Perturbations
Set type: genes differentially expressed after knockdown, knockout, mutation or overexpression of the named gene
Resource: https://clue.io/

Up-regulated or higher (300):
CCDC82, NUDT7, MASP2, NAT10, CEP104, SMAD6, CDX4, NKX2-8, KIF5C, GPR45, RNF216, MTUS2, GNAT1, RPS13, SHH, ZBTB7C, DEFB126, LUZP4, IFNA2, ZBTB7A, PRPS1L1, KCNK7, ZSCAN2, SLC25A4, FAM53B,
CCDC70, RIN3, OPA3, EGFR, GIPR, FGF23, WDR25, ENTPD2, STAP2, NCOR2, SH3BP2, PLCB2, MCF2, LINC00342, NR2F6, NR1H2, NDUFA2, LINC01565, HSD17B10, COL19A1, PDE11A, CHRNB4, MRM1, CCDC85B, ANKS1B,
CLBA1, ZHX3, SPATA31C2, SYN2, ATG4B, IFIH1, LOC730227, GTPBP1, TRBC2, SBF1, MPIG6B, WDR55, DLX6, AP3S2, GLI1, KIAA1614, PFKFB4, CGREF1, NADK, SLC5A4, DDX4, UBIAD1, HYAL4, FBXO24, QPCTL,
RARA, MYT1, VPS33A, EFCAB6, CCT8, RTEL1, SOCS7, MRPL12, MYC, OGFR, LIM2, MTNR1B, ZFPL1, FSTL4, ABCG4, FLAD1, ARFRP1, MUC8, SMOX, SIGLEC8, SP3P, CRYBA4, SIX5, KCNV2, KIAA0408,
SH3BP1, TAF4, BPY2, IFNA6, EYA3, ANKMY1, IGHG1, GPR25, PLOD3, BMP8B, CNOT4, TBX4, ZNF335, FARP2, SKI, SLC19A1, MAGEB4, TBL3, POU6F1, NET1, CDADC1, ID2B, DIABLO, SIRT4, TBX1,
PRKAG2, MKRN3, VSX1, REPS1, TRGV5, UBE3B, LINC00588, HOXA3, DMRT1, LDHAL6B, GPR135, KPLCE, KRT19P2, AGRP, ZNF668, DGCR2, AMELY, CMKLR1, PCDH1, TTLL4, FEV, ARHGAP1, NEU2, OXCT2, ABCC6,
PDCD11, GPX5, RSU1, CEACAM3, AXIN1, CYTH3, HKDC1, SOAT2, ROM1, AKIRIN2-AS1, FNDC8, RBMXL2, SOX15, ZER1, DNM2, RARS2, ANKRD7, CLCN5, ERBB3, USP2, HDLBP, MOCS3, NRP2, GRAP, TAOK2,
TRIM17, GRK1, NOS2, N4BP3, MYL7, MYCN, KCNA4, ANKZF1, MTNAP1, EXTL3, PAPOLG, NPPA, ZFP64, PSEN2, TAS2R8, WAS, AGAP2, CYP2R1, DRICH1, CTAGE11P, DRD3, GIP, OR7C1, MSC, ZNRF4,
PEX11A, CT62, LMBR1L, FASTKD4, SNRNP35, RRP12, DNAAF8, MARK2, PRMT2IP, PTPRS, ARFGEF2, GGA3, RGP1, MINAR1, PTDSS2, LZTS1, FOXL1, RANBP3, TMPRSS15, SFSWAP, BOK, SEMA7A, RNF41, SHCBP1L, NUP188,
CDH15, DKFZP434A062, SARDH, BCL2, ZNF614, EML3, STK25, RNF126P1, EPPIN, NKX6-1, IGH, AIP, MTERF4, RNF40, NPHP1, OR52A1, P2RX2, GPR31, PADI1, LOC100130741, AEN, TMEM121, HNF4A, APC2, SLC6A2,
PRM2, DPH5, LFNG, CDK13, CTSD, SLC6A6, LRRC37BP1, PDX1, UBQLN3, GRK4, JAK3, MAU2, KCNC2, DFFB, MYCNOS, CPLX2, PIWIL1, TM9SF4, HMG20A, SSH3, HTR6, PGK2, LINC00837, WFDC8, FAM110D,
NKX2-5, PIGO, IDS, CRYGC, QSER1, GARNL3, SPTBN2, RNF44, ZBTB7B, MAPK4, IFT54, POFUT2, ASMT, SEMA4F, POFUT1, TICAM1, MLL4, ULBP1, TNP1, ZNF556, SEC14L4, NEURL1, UPF1, XYLB, FGF8

Down-regulated or lower (300):
ABL2, ACSM1, ACTB, ADAM5, ADAMTS6, ADARB2, AFF2, AGTR2, AKAP5, AMOT, APOOL, ARMC7, ARMCX4, ARSD, ASPM, ATF7, ATP2B3, B3GALT1, BCAP29, BCORL1, BFSP2, BICDL1, BMP10, BMP15, BRCA1,
C3orf36, CA5B, CABP2, CASK, CCNB1, CCND3, CDC20, CDK1, CDK5R1, CDKN2A, CENPQ, CFAP46, CHAF1B, CHD2, CHRM5, CNTN6, COG4, COPS3, CREBBP, CROCC, CRYBA1, CRYBB2, CTDSPL, CYLD, CYP2A7P1,
DERL1, DGCR6L, DLG1, DMC1, DOCK9, DONSON, DSCC1, DST, E2F1, EBNA1BP2, ELOA2, ELP6, ENOX2, EPN3, EPOR, ERMAP, EXTL1, F2RL3, FAABTP, FAF1, FAM114A2, FAM20B, FAM215A, FAM90A1, FCGR1A,
FETUB, FGF16, FGF5, FKBPL, FLII, FOXD2, FRAS1, FRK, FSHR, GAD2, GAPDH, GJA9, GNAT3, GNRHR, GON4L, GPR50, GRIK4, GRIP1, GUCY2D, H1-1, H2BC11, H2BC15, H3C6, H4C4, HCRT,
HDAC6, HERC2P3, HES2, HLA-DRB4, HMMR, HR44, IFNA10, IFNA21, IFNW1, IL16, IL1RAPL2, IL25, IMPG1, IMPG2, INCENP, KCNA1, KCNA2, KCNJ9, KCNK13, KIAA0087, KIF24, KIR3DX1, KLF17P1, KRT75, KRT9,
LCOR, LHCGR, LILRP2, LINC01587, LOC100093698, LOC100272228, LOC100294145, LRIT1, LSM5, LY6G6E, MAGEC1, MAGEC2, MAGEC3, MAGEL2, MATK, MBNL1, MC3R, MOGAT2, MPL, MR1, MRAS, MSH4, MSH6, MTHFD2, MTMR7,
MTNR1A, MYH15, MYO3A, MYO5A, NCR1, NCR2, NPVF, NTN1, NUP54, NUP85, OCLM, OPRL1, OPRM1, OR10C1, OR10J1, OR1F2P, OR2B6, OR2W1, OR5I1, P2RX3, P2RX6, PACC1, PAPOLB, PARP1, PBOV1,
PBRM1, PCDH11X, PCDHA2, PCDHB11, PCNP, PDE6B, PGRMC1, PHC3, PHLDB1, PHLPP1, PLCH1, PLK4, POLA1, POLD1, POLQ, POU4F3, POU6F2, PPBPP2, PRAMEF11, PRDM14, PRDM9, PREX2, PRKACA, PRKG1, PRO2012,
PRSS16, PSORS1C1, PYGO1, RAD51B, RASSF9, RBM34, REST, RGCC, RGS10, RGS12, RIMS1, RPA1, RPIA, RPL23A, RPL27, RPL30, RPL32, RPL35A, RPL41, RPL7, RPS15A, RPS6, RPS6KA6, RRM2, RS1,
SCN10A, SDC1, SDHB, SGCD, SHANK2, SHOX2, SIGLEC6, SLC52A1, SLC8A1, SMG7-AS1, SMNDC1, SNTB2, SP2, SPTBN5, ST7L, ST8SIA2, STAG1, STAMBPL1, STK38, STUB1, SUPV3L1, SYDE1, TAPT1, TELO2, TEX13B,
TEX15, TEX41, TFDP1, TFDP3, THRB, TIMELESS, TLL2, TLN2, TMCO1, TMEM63A, TMPRSS5, TNFRSF21, TNP2, TOMM70, TP53AIP1, TRAIP, TRIB3, TRIM48, TRMO, TRPC3, TRPC7, TSSK1B, TTC21B, ULK4, UROD,
USP22, VN1R1, VPS45, VPS50, WASHC5, WDR70, WRN, XRCC6, ZBTB1, ZBTB3, ZC3H7B, ZDHHC17, ZIC4, ZNF132, ZNF180, ZNF219, ZNF287, ZNF324B, ZNF35, ZNF355P, ZNF44, ZNF440, ZNF442, ZNF460, ZNF81

Gene list: NUAK1 knockdown 96h HT29
